Set: PLK1.PLK3 LJP001 MCF10A 24H:BRD-K90382497-001-06-5:10
Species: Homo sapiens
Database: KEA3, L1000FWD kinase drug targets library
Content: genes that change under drugs that target the kinase (L1000)

Genes (453):
TBX3, EMP1, CHN2, EPHA4, AHCY, H3C10, PTPRE, TFRC, AZGP1, NFKBIA, TOP2A, HMOX1, PAM, CPE, AK4, CHMP2B, CARS1, RCN2, NUP85, ADM, KANK1, ILK, KLK5, DLX5, INSIG1,
KRT14, RAMP1, HSPA6, CENPE, EIF1, DUSP6, PTP4A2, HPN, RBMS1, CDR2L, CDK1, ABHD4, CCR2, ABAT, CPD, PON3, CD24, EMP2, TMEM123, H2BC6, ADO, ARHGDIB, DHRS9, EFEMP1, EFNA1,
MSX1, MAD2L1, AKR1C2, PLPP3, ADRM1, IL1R1, TOPBP1, CDH13, TMEM176B, PSD3, OLA1, CXCL5, IDO1, SAT1, WIF1, DST, TCEAL1, CMC4, MCUB, CEACAM5, CCNF, LIMCH1, KRT5, PDE4B, PLAUR,
CNN3, KRT7, LIMS1, CLCA2, ABCC3, MT1G, SLC35A3, GPRC5A, GABRP, TFAP2A, KYNU, YARS1, GADD45B, EPB41L4B, STAT1, PRNP, IL6, RNF10, ID4, PRUNE1, H2AC6, GULP1, HOPX, ALDH7A1, TOB1,
CD177, ADH5, FERMT2, GSDME, PLOD2, PRKDC, GFPT2, DEFA4, TRIM22, CD163, ALCAM, ERLIN2, IFRD1, PDCD4, TRIL, F2R, VLDLR, PPP2CB, CLC, MT1F, SPINT2, WWP1, GPATCH8, TARS1, PIEZO1,
RPL22, CCL20, G0S2, TSPAN13, KIF5C, RPA2, CAVIN1, P3H2, GSE1, PSMD10, MANBA, GDF15, AKAP7, HLA-F, PTX3, COTL1, CA2, UBE2A, IGF2BP2, HEXIM1, CLSTN1, NFIB, KDELR2, CCNG2, F2RL1,
UGCG, COCH, DEFB1, TKTL1, F3, AGT, MT1E, S100P, ATP2C1, FOXD1, CXCL2, TFPI2, CTH, SGPP1, SLC7A5, SLC7A11, SCGB2A2, H2BC8, PFKFB3, MAP1B, GRIA2, CXCL9, HMGA2, PTK2B, ATF3,
H2BC7, ABCA8, CPS1, SOX9, MME, MXRA5, BCL2, FLNA, ID1, BCHE, IGFBP2, MOAP1, KLHDC2, CALCRL, SLC35B1, LGMN, HERPUD1, MTERF3, NQO1, EPHX1, H2AC8, TAC1, SERPINA3, CXCL3, RHOB,
TGFBI, MT1HL1, SERPING1, RHOA, SCD, TBL1X, PRAME, SULF1, UGDH, H2BC12, COL6A3, COL1A1, SRGN, ARPC1B, CRTAP, SH3YL1, LGALS4, IFIT1, CHAC1, CPOX, EFR3A, TMEM158, RPL36, PSAT1, NRIP1,
MSLN, SUZ12, EDNRB, NPTX2, P2RX5, RND3, IFI16, CXCL1, CARD10, NTS, RTCA, KLK6, ALOX15B, HAL, H2BC5, TMEM97, AHNAK2, CXCL8, BLNK, SQSTM1, PTGER2, CRYL1, LEFTY1, TLK2, PPA2,
TXNIP, HHEX, RNF128, HMGCS2, LAPTM5, GSTZ1, MAFB, TST, OXTR, DUSP1, MMP12, MCOLN1, CD40, TMX2, MBTPS1, ATAD2, TALDO1, GCLM, BAMBI, LCN2, SLC26A2, H1-2, SMAD3, AURKA, DHCR24,
CDCA4, RBP1, DLC1, PLK2, DAPK1, FAM13B, ITGB1BP1, B3GNT2, GALNT6, PEG10, ALDH4A1, PCP4, MYO10, CXCL12, AKR1C1, ENOSF1, ADGRG6, LYST, H2BC4, PCOLCE, CADM1, WDR45B, TACSTD2, UGT2B28, AGAP1,
S100A12, TGFA, IGHM, PRKAR2B, MT1M, TFAP2B, SOSTDC1, STC2, LSS, CD81, H2BC12L, GJA1, CERS6, FABP7, DKK2, ABHD3, HMGB2, CD38, KHDRBS3, F11R, H2BC10, SYNM, BCAT1, CDA, VIM,
IGFBP7, SLC4A4, GPNMB, IL7R, DSP, LIF, GSTT1, PROM1, FKBP11, PEA15, HGS, DUSP11, BIRC3, TNIP1, MT1H, CEMIP2, SLC39A14, DLX2, DDX41, BRCA1, SCGB1D2, ALDH1A1, S100A9, KMO, FOXO4,
CALML3, ANK2, HADH, KCNJ16, CEBPA, SLC3A2, NISCH, PMAIP1, MT1X, ASNS, ATF4, NKX2-2, FCMR, POSTN, EGR2, FOSB, SLC25A5, TSC22D3, SNAI2, S100A14, DIPK1A, STEAP1, TNFAIP2, PEX11B, PAICS,
TNFAIP3, CDK7, KRT13, BDH1, LEF1, PRP4K, COL3A1, SEMA3C, WEE1, ATP6V0E2, CSRP2, KRT15, LRRC59, PGM1, CRYBG1, BCAM, SPON1, SPARC, GPM6B, NUP133, SLC7A6, HMGN4, DALRD3, FCER2, LPL,
BEX1, SFN, RGS5, EYA2, PAIP1, ADGRA3, KEAP1, FADS1, SOD2, EMC3, RHOQ, GPSM2, CAMK2N1, TRIB2, NUP88, KRT18, KDELR3, CEACAM6, WNT5B, MEIS2, JUN, LTA4H, FTH1, MBP, ANXA4,
CXCL11, H2BC9, ACTA2, RHOBTB3, HRG, KRT6B, HNRNPAB, ME1, KLF4, CHGB, TSPAN7, LSM5, BEX4, FRY, LUM, ANO1, MGP, AQP1, MYC, LDLR, MIR22HG, NFE2L1, IFI27, CD9, AARS1,
GRB10, IER3, MAN1A1
